Gene set: GSE141726,GSE141733 1 V 0 ANGIOTENSIN II MOUSE
Species: Mus musculus
Database: Enrichr library RummaGEO DrugPerturbations 2025
Study: GSE141726, GSE141733
Set type: genes differentially expressed after treatment with a drug or compound
Resource: https://rummageo.com/

Up-regulated or higher (1478):
Ostf1, Rap1b, Prkch, Aim2, Cd3g, Duoxa1, Lgals3bp, Spc24, Zmat3, Rab5if, Grina, Slc9b2, Slc10a3, Tnfrsf11b, Tfec, Gmfg, Cavin4, Flt1, Rexo5, Apex1, Cd55, Idh1, Casp3, Aldh1l1, Gpat4,
Gapt, Atp6v0a4, H6pd, Fuca2, Tmem9b, Amdhd2, Cd53, Eef1akmt3, Ptk2b, Farp1, Galnt9, Batf, Inpp5d, Clec5a, Gla, St3gal1, Tmem45b, Tcfl5, Rab32, Itgam, Upp1, Ly6e, Hs2st1, Cln8, Wdr62,
Rbm3, Syt12, Tspan12, Cd248, Epop, Kctd11, Lrmda, Laptm5, Arhgap30, Ctla4, Cp, Flcn, Cenpa, Bcat2, Cd300lb, Sla, Pias2, Lacc1, Gpt2, Cebpa, Bpifb6, Trmt10c, Ggt6, Ecrg4, Mcoln2,
Prex1, As3mt, Sgpl1, Entpd7, C1qtnf5, Mpp1, Top2a, Baiap2, Igsf6, Ier5l, Plin2, Frat1, Cela1, Fermt3, Spon2, Got1, Mns1, Cd300lg, Atoh1, Vsig4, Fap, Cdc20, Xbp1, Bnip3, Trem2,
Cmbl, Fen1, Stat2, Tnfsf14, Themis2, Rtn4, Tbc1d20, Tnfsf11, Smagp, Cfp, Acsf2, Espl1, Ncf1, Tmem120a, Lgmn, Tnfrsf1b, Dera, IFI27L2, Gars1, Gramd1b, Calhm6, Npc2, Gjb4, Hexa, Hck,
Dnajb13, Sowahc, Nav3, Tas1r2, Stard5, Pgm1, Sh3bp2, Tcn2, Fst, Slc44a3, Hhat, Txnl1, Apoc1, Slc7a10, Col1a1, Hfe, Fabp4, Tmem186, Pex16, Gpat3, Xdh, Arpc5, Cks2, Myc, Pdia4,
Ninj1, Tpm3, Ncf2, Naa20, Rbp7, Slc25a5, Steap1, Rragc, Gpr34, Slc4a4, Man2b1, Tbc1d2, Kcnk13, Prdx3, Psmd11, Mdfic, Eps8, Zmynd15, Nop2, Tsg101, Acox1, Fabp5, Aspn, Lyn, Napsa,
Bmal2, Rgs10, Il15ra, F7, Dppa3, Bst1, Bcat1, Ptpn18, Gpr18, Alox5ap, Cd33, Chchd4, Cd22, Abca13, Ikzf1, Cpsf4, Adhfe1, Fgd2, Fkbp5, F13a1, Ism1, Nppc, Bst2, Ormdl2, Fes,
Dnase1l1, Cbr4, Ildr2, Gjb3, Ccna2, Trh, Scx, Nfkbid, Cyth4, Irf9, Ddx41, Shank3, Htr7, Noa1, Psd4, Lgals3, Slc7a8, Lat2, Csf3r, Nlrp3, Pxmp2, Nusap1, Dgat1, Fah, Aldh1a2, Ciart,
Arhgdib, Runx2, Hmox1, P2rx4, Ly9, Ascl1, Pdpn, Sting1, Cd74, Ctsc, Muc1, Cd48, Tnc, Dbi, Ccnf, Adipor2, Tmem171, Sra1, Cotl1, Frmd8, Pkib, Adamts7, Ms4a4a, Tap2, Oip5,
Fuca1, Slc22a4, Kctd19, Sema4a, Fyb1, Dio3, Nabp1, Cxcl16, Nln, Fpr2, Pilra, Arl6ip1, Fitm2, Tmem192, Mfap5, Abcc3, Sco2, H2az1, Frzb, Cxcl14, Ncoa4, Ctsz, Skap2, Dpep2, Klb,
Batf3, Hebp2, Gusb, Ube2c, Katnal2, Tec, Rtn4rl2, Il18, Bcl2l13, Il2rg, Gmip, Rilpl2, Clec1b, Psme2, Mmp2, Has1, Rdh16, Itm2b, Fgd3, Pla2g2e, Creg1, Tbcd, Gpsm3, Nnmt, Irak4,
Cdk7, Tpd52, Igf1, Bmp1, Snx20, Glb1, Hsd3b7, Gstz1, Pgap6, Cyyr1, Vav2, Htra4, Pmaip1, Bub1, Acan, Lyve1, Gimap1, Gtse1, Aunip, Nostrin, Dglucy, Aif1, Sik2, Insl3, Cnppd1,
Dclk1, Rhog, Irf5, Il10ra, Spaca1, Hcar2, Crabp2, Mc2r, Lmnb1, Tef, Cdca7l, Ptpro, Nherf1, Meox1, GZMH, Rasal3, Litaf, Lctl, Acad11, Sap30, Nod1, Scp2, Gnpda1, Cd84, Pfkfb3,
Nrg4, Acap1, Galk2, Racgap1, Mgat4b, Troap, Marchf3, Rsad2, Cxcr3, Cpm, Mterf4, Eif4a1, Uts2r, Coro1b, Nfatc2, Scimp, Nckap1, Tepsin, Mgst1, Pdcd1, Mefv, Epsti1, Slc3a2, Ndnf, Cd101,
Clspn, Lamb1, Pierce1, Cilp, Memo1, Gys1, Pld3, Neurl1a, Pidd1, Ptpn22, Tlr1, Zc3h12d, Cxcl12, C1qc, Elfn1, Mthfd1l, Lrtm1, Knstrn, Cyba, Tnfaip6, TP63, Nudt7, Fam43a, Myo7a, M1ap,
Tspan4, Lsm1, Exoc8, Arhgap4, Rap2b, Cstb, Kpna2, Sh3kbp1, Epyc, Pdgfb, Mlkl, Arhgap27, Dolk, Gns, Narf, Cdk18, Sox4, Slc38a3, Slc25a22, Rab29, FTL, Tnfrsf13b, Thbs1, Ropn1l, Lurap1l,
Ptpn1, Rcl1, Ttc9, Timp1, Sit1, Dram1, Sft2d1, Spg21, Man1c1, Ptx3, Gngt2, Itih4, Metrnl, Utp4, Adgrf5, Chst11, Ctsh, P2ry12, Limd2, Dok3, Slc66a3, Tmigd1, Plppr3, Eng, Ly96,
Ddit4, Lypd8, Hhipl1, Lrg1, Cdca3, Gdf15, Spc25, Ms4a14, Mip, Cd38, Calca, Selenof, Mknk1, Mpg, Sox17, Hrob, Ticam2, Cdca5, Rai14, Timm10, Rapgef3, Pmpca, Kcp, Rtp4, Rnf149,
Anxa1, Msr1, Lypd1, Padi2, Tnmd, Hpse, HLA-DMA, Sphk1, Gpr82, Etv4, Dok2, Slc27a1, Mfsd12, Acss3, Chpt1, Chp1, Nkg7, Pltp, Slc27a3, Slc1a5, Lipe, Gcsam, Ca6, Cdkn1a, Steap4,
pc, Ndc80, Slc22a23, Ly6d, Tmem37, Tspo, Cd302, Gpnmb, Dusp7, P2ry14, Hibch, Fscn1, Cspg5, Man1a, Haspin, Ube2e2, Ghrl, Ms4a8a, Klhdc8a, Phospho2, Sorcs2, Kif18b, Thbs4, Irf8, Cd68,
Pla2g12a, Ap1b1, Eda2r, Ctss, Plat, Was, Myo1g, Glipr2, Phlda3, Rasa4, Tesmin, Ehhadh, Lbp, Amz1, Adgrl4, Vsir, Blnk, Tpst2, Layn, Cyp2e1, Sema4b, Nek6, Egln3, Tnfrsf1a, Has2, Aoah,
Slc22a3, Rhbdl2, Pf4, Fam78a, Slc7a7, Dlgap5, Sdcbp2, Plaat3, C1qb, Lyl1, Ckap2l, Nkx3-1, Gadd45b, Zfp710, Psma1, Mfrp, Catsper2, Adig, Gpr88, Cmpk1, Pclaf, Pex14, Rgs14, Maff, Cdk1,
Pparg, Il18bp, Kansl2, Wnt1, Il1rn, Abi3, Tspan32, Coq8b, Pepd, Cenpm, Tcirg1, Pde2a, Scamp2, S1pr5, Scnn1g, Il11, Acp5, Atp13a2, Trem1, Mxd3, Tk1, Wnt2, Fam110d, Runx3, Abhd12,
Rab3il1, Map4k4, Ptpn6, Ccdc25, Ckap2, Tmem120b, Erlin1, Uap1, Nadk, Nckap1l, Plin1, Sapcd2, Ptafr, Htr2b, Cndp2, Pkp1, Atp8b4, Shcbp1, Mcu, Cln5, Rgs19, Asns, Themis, Trabd, Hp,
H1f2, Evi2b, Kifc3, Sash3, St14, Arhgap9, Rinl, Aldh3b1, Col8a1, Mmp8, Dhx58, Procr, Syvn1, Tagap, Thy1, Ca3, Cars1, Prm1, Anxa2, Ifngr1, Pex19, Pik3r5, Pex13, Arhgap45, Fkbp11, Tom1l2,
Ctsd, Folr2, Card11, Ptpn7, Lcp1, Pou2f2, Traf1, Cd8b1, Rasgef1b, Oaf, C5ar1, Cd200r1, Mocs2, Ccne1, Tst, Slc9a4, Arsg, Sbno2, Cd1d1, Slamf9, Gpr35, Vav1, Ppic, Lrrc59, Ca13,
Mrc1, Emcn, Coro1a, Clec4e, Ffar2, Cnnm2, Dbp, Mybl2, Itga11, Serpinb12, Lap3, Card9, Jak3, CYP2F1, Mapkapk3, Dusp2, Gpihbp1, Tnfaip8l2, Psmd14, Galnt12, Adora2b, Crocc2, Arhgap25, Nr1d1, Lst1,
Ap3s1, Tbc1d22a, Lrrc25, Tmem144, Ltc4s, Osmr, Grhl1, Ceacam16, Esd, Hpgds, Il17ra, Srpx2, Fam167b, Gsg1, Cdca8, Timeless, Cep55, Gys2, Ppm1n, Ccl2, Mafb, Rasa3, Chd7, Myzap, Plk1,
Sh3glb1, Nr1h3, Lhx8, Nudcd2, Pxmp4, Ncf4, Tmem176a, Acer2, Masp1, Piezo1, Ucp3, Pbk, Atp6v1d, Panx1, Apbb1ip, Wdr81, Ednrb, Apmap, Cyp4b1, Cyrib, Cdh24, Clec7a, S1pr1, Bbln, Map3k6,
Ppp1r1a, Susd3, Pus1, Shisa5, Ephx2, Por, Snx8, Kcnab2, Mpdu1, Igfals, Psmb9, Slc67a1, KIAA0930, Sfxn1, Abhd15, Ctsb, Stat1, Dtnbp1, Selenop, Arhgap22, Clec4d, Ahr, Fam110c, Tmem176b, Psap,
Gpx8, Igf2bp1, Apobec1, Tgm1, Adgrg1, Prxl2b, Hdc, Ccn4, Bco2, Ddi2, Arap3, Pon2, Rcc1, Psrc1, Mlxipl, Pip4p1, Pcsk4, Pde3b, Mpc1, Mmp27, Dio2, Slc36a2, Orm1, C6, Tbrg4,
Mapk6, Selplg, Aplnr, Haus3, Cybb, Marcksl1, Ung, Ctsw, Exd1, Mtnap1, Stat5a, Plod1, Iqgap3, Cdsn, Sparc, Bid, Gda, Htr1d, Sh3tc1, Ssc5d, Oplah, Tuft1, Apex2, Tnf, Kank3,
Tbc1d13, Ccl17, Frrs1, Prg4, Angptl1, Grap2, Ccdc122, Col5a2, Lcn2, Pld4, Havcr2, Ggct, Abhd5, Tsku, Tgfb1, Siglec1, Ccr1, Fam111a, Fgl1, Irag2, Lpcat3, Hsd17b4, Ltbp3, Atp6v1c2, Lfng,
Cmtm3, Glrx, Atg3, Capg, Chac1, Dcxr, Traf4, Isg15, C3ar1, Ppa1, Treml2, Myo1f, Cib1, Adam12, Mtx2, Oas3, Chit1, Arl11, Fam13a, Tbc1d10c, Pals2, Hmga1, Usp18, Nlrc3, Lamp2,
Mx1, Runx1, Ttyh2, Plk2, Ngf, Rps6ka1, Tbxas1, Amn, Pnpla7, Stard3, Cfb, Tsc22d3, Gpx3, Myo16, Prlr, Knl1, Gpx1, Rad51b, Ctsk, Smim24, Clec12a, Dcun1d3, Pla1a, Cdt1, Endou,
Ano3, Csf2rb, Atp6v1e1, Aqp5, Stab1, Adipoq, Ncaph, Syk, Rhoh, P4ha3, Fxyd5, Aurka, Spag5, Marcks, Ube2q1, Cdkn3, Tnfaip2, Gfod2, Hsd17b10, Marchf5, Adgre1, Gna15, Gpam, Dnase2a, Uhrf1,
Aste1, Nuf2, Piezo2, Slc43a2, Il4ra, Cd52, Commd4, Ucp2, Mtnr1b, Tmem167, Pik3ap1, Fbln2, Snai1, Tnp2, Myorg, Kti12, Srgn, Uap1l1, Tlr7, Nectin2, Gprc5b, Pnp, Adamdec1, Ciita, Plaur,
Spi1, Pex3, Tnfsf8, Adgrg3, Iqgap2, Neurl3, Psmb8, Tpbg, Slc17a9, B3gnt3, Sptlc2, Cd180, Abhd11, Cd40, Plpp5, Ska1, Sox18, Loxl3, Pla2g7, Marchf1, Alg5, P2ry13, Milr1, Svep1, Ube2w,
Cd2, Pgf, Uchl3, Adgrd1, Sigmar1, Gsto1, Xaf1, Dock2, Lactb, Casp8, Pctp, B4galt5, Bscl2, Duox1, Wdr91, Sack1d, Lpcat2, Adtrp, Gpr31, Crlf1, Tnfrsf9, Pappa, Pla2g15, Slc15a3, Zfp57,
Il6, Vegfa, Cdo1, Micu1, Card6, Tnip3, Ppp1r9b, Scarf1, Guca1a, Gnpat, Gnb5, Hacd2, B3gnt7, Prm2, Snx2, Tifab, Mmp19, Cep85, Evi2a, Sirpa, Htatip2, Lrrc15, Cfd, Slc2a9, Rassf4,
Pgap2, Alox5, Lmo4, Nmnat3, Inpp4b, Klrk1, Myo1b, Gpr160, Ldhc, Lpxn, Cass4, Zfp691, E2f1, Retsat, Dusp18, Smap2, Ube2g2, Gpr146, Gfra1, Tmem268, Npl, Gipr, Fn1, Tspan6, HLA-DQA1,
Brinp3, Gale, Cd8a, Ormdl3, Stxbp2, Ptprc, Tyrobp, Lgals12, Grn, Cthrc1, Csf1r, Bak1, Nfkbia, Lgals9, P2rx7, Pnpla2, Baz1a, Vmp1, Ccdc88b, Tspan14, Gpr55, Prnp, Cox6b2, Tgm5, Cpne8,
Fpr1, Wdfy4, Tnn, Rbks, Cxcl13, Nrros, Depdc1a, Ccl5, Prcp, Calml3, Cebpd, Cd80, Icam1, Tbkbp1, Chac2, Trpv1, Foxm1, Osm, Sema6b, Dram2, Myo5a, Ms4a7, Il10rb, Prdx1, Plau,
Slc25a51, Ebf4, Ifi30, Psme3, Lrrn4cl, Lgr5, Melk, Lcp2, Mocos, Galns, CYP21A2, Fbn1, Col12a1, Ifnar2, Aldh4a1, Pde1b, Tlr2, Pou2af3, Esm1, Fcer1g, Plac8, Renbp, Xkr5, Lamtor1, Slc40a1,
Gpr39, Il1rl2, Nkain1, Rac2, Cln3, Evl, Slc9a9, Crat, Nlrc5, Irf7, Tmem273, Ubtd1, Acvr1c, Ccr2, Sp100, Ifih1, Ctsl, Fbn2, Serinc2, Snx10, Nfkbie, Sav1, Cytip, Arhgap19, Ralgds,
Sh2b2, Tpx2, Paox, Retn, Tor2a, Mogs, Bcl3, Elk3, Arl4c, Sh2d3c, Tifa, Tap1, Rab7b, Cenpf, Ddah1, Kif2c, Pgs1, Lzic, Otulinl, B2m, Gjb5, Ptrh1, Abcg1, Glb1l2, Slc37a2,
Ak2, Chst1, Aurkb, Cgrrf1, Naa60, Dnajb9, Stard8, N4bp2l1, Cd300lf, Cd5l, Cdkn2c, Batf2, Thoc5, Dnah6, Ppp1r14b, Slc15a4, Lipa, Slc25a45, Susd1, Slc43a1, Fgf18, Plscr2, Zfp697, Bhlhe40, Plek,
Xpnpep1, Ch25h, Emilin2, Hdhd3, Parvg, Fgr, Ccnb1, Sdc3, Rin1, Ddhd1, Lum, Ca4, Rftn1, Col2a1, Nmb, Col4a2, Rasgrp1, Rbm47, Slc27a2, Pcdha6, Dpagt1, Mfsd11, Cdhr1, Peds1, Il6ra,
B4galnt1, Ca5b, Sh2d6, Bok, FCGR1A, Gde1, Rgs16, Tmco4, Apol6, Bhlhe41, Zbtb7b, Cx3cl1, Scarb1, Cd36, Tasl, Tlcd2, Prxl2a, Ttc7, Ncapg, Ly86, Jaml, Tmbim4, Kcnk2, Cd109, Hoxc13, Cysltr1, Agmo,
Glis3, Kctd1, Miip, Slc11a1, Mc5r, Plcl2, Sesn2, Nfs1, Hacl1, Mocs1, Pimreg, Samhd1, Pisd, Btk, Crem, Inava, Pstpip1, Ptbp3, Map3k11, Fam117a, Trip13, Col3a1, Coasy, Gpr65, L3hypdh,
Slc66a1, Pde8a, Crct1, Necap2, Cenpe, Hcst, Bzw1, Ttyh3, Tnfsf18, Mrap, Irak3, Wfdc12, Mki67, Ldha, Coa7, Birc5, Unc93b1, Postn, Mgst2, Acsl1, Slamf6, Pon3, Hoxb13, Chaf1b, Krt25,
Cd44, Gdf3, Plcb2, Mogat2, Slc39a11, Emp1, Myd88, Ciao2a, Map4k1, Spx, Rasgrp4, Itgb2, Enpep, Stat3, Jtb, Il12b, Fam107b, Ppp1r3c, Tmem106a, Hcls1, Pon1, Gml, KIF4A, Epor, Herpud1,
Nfam1, Cx3cr1, Parvb, Psat1, Eepd1, Comp, Pdgfc, Maf, Tyms, Lox, Dbf4, Tlnrd1, Ggt5, Ccnb2, Mitd1, Gm2a, Cd300a, Gba1, Parp9, Pik3cd, Prodh, Def6, Tmem86a, S1pr2, Galnt10,
Hvcn1, Tmed5, Asf1b, Ska3, Prkcb, Nt5dc2, Cidec, Spns2, Adam8, Tmem140, Nts, Bin2, Adora1, Ticam1, Rgs18, Dab2, Relt, Pfkfb1, Spic, Sack1a, Bri3bp, Cept1, Matk, Nid1, Ubd,
Cd14, Rexo2, Ffar4, Arpc1b, Fhl2, Eif2s1, Mctp2, Msln, Wdr72, Plbd1, Ap2a2, Gpr176, Il10, Fmnl1, Trpm2, Arpc3, Steap3, Col11a1, Snx5, Hk3, Rnf19b, Ppp2r1b, Galc, Lima1, Prf1,
Bag4, Slc16a4, Vill, Flt4, Cd244a, Cblb, Dennd1c, Eif4ebp1, Pik3cg, Nup62cl, Gdf6, Slc35f6, Fli1, Glul, Cd72, Kif20a, Plekhg4, Btbd1, Vdr, Lpl, C1qa, Sugct, Slc1a3, Hhex, Bcl2l10,
Slc35c1, Cd86, Cbx8, Aacs, Mcub, Sfrp4, Fcrl2, Chrna2, Il21r, Cd37, Bmper, Igfbp2, Ripk3, Parpbp, Gpr171, Apobr, Dnajc25, Comtd1, Btbd19, APOBEC3H, Arrb2, Ibsp, Slc25a10, Hcar1, Ddx28,
Cemip, Itgb7, Neil3, G0s2, Sema7a, Prtn3, Sult1a1, Plekhm1, Selp, Tpm4, Nuak2, Shisa6, Cxcr4, Nectin4, Socs3, Syt8, Dhrs11, Gadd45a, Vcam1, G6pdx, Kntc1, Kyat3, Higd1b

Down-regulated or lower (1416):
Pola1, Gfra4, Bend5, Bmx, Scgb3a2, Zranb1, Akap12, Myadml2, Rassf3, Crtc1, Hyal1, Slc29a1, Mesp2, Daam1, Cnn3, Nub1, Specc1, Unc5c, Rbms3, Gjd3, Bcl9, Fgf1, Inpp5a, Aoc3, Gulp1,
Wdr13, Pgap4, Gabrq, Amigo2, Fam174b, Acvr2b, Pfkm, Btbd8, Zc3h6, Brd9, Usp11, Fam13c, Icosl, Nek1, Tceal5, Cuedc1, Mtus1, Anp32e, Arglu1, Gsn, Smad9, Haus5, Irag1, Nthl1, Pfkp,
Armcx2, Amot, Svip, Phtf2, Nipal2, Htr2a, Hoxb6, ZNF292, Lrch1, Ramp1, Optc, Endod1, Tmem108, Ndrg1, Synpo2, Prickle1, Gfra2, Ccdc28a, Hdac9, Rnf167, Kat5, Dtx1, Myo9b, Tril, Atr,
Arhgef10l, Gmnn, Myl2, Abat, Kcnj12, Tmem109, Cc2d2a, Ankrd29, Rsbn1l, Ttll7, Fads2, Gpr20, Pou2f1, Tnrc6c, Clmp, Tafa1, Myom1, Leng8, Ldlr, Cbx7, Zfp239, Tppp3, Myl9, Tex9, Gnb4,
Bbs1, Neo1, Sema5a, Smg7, Artn, Bex3, ZNF395, Fam171b, Fam174c, Chic1, Fbxo32, Ccdc112, Gprin2, Nfib, Syt11, Hspa1l, Sema4c, Atrnl1, Lsmem2, Zbtb20, Kctd16, Ccdc167, Cdc14a, Mylk2, Zdhhc1,
Nrep, Smarca1, Scara5, Mfhas1, Ppp1r12b, Mutyh, Hspa2, Itga1, Igsf9, Gas1, Gne, Prex1, Spint2, Gata6, Lrrtm3, Pde3a, Rtl6, Ago1, Pipox, Cacng4, Colec12, Mpv17l, Prkar2a, Ccdc163, Ctif,
Tbc1d8, Pde4b, Efhc2, Cirbp, Mtcl2, Mn1, Aopep, C1qtnf2, Pdzd4, ZNF184, Dhh, Smo, Glt8d2, Marveld1, Igsf9b, Spart, Arhgap33, Pxylp1, Cav1, Arid1b, Stimate, Dennd2b, Cfap96, Mid2, Spata13,
Lrig1, Ppm1b, Nt5c2, Lrrc10b, Magi2, Capn3, Klf5, Slc22a17, Hhip, Etv1, Ift81, Foxf1, Cdc42ep3, Nptxr, Alcam, Idua, Foxd1, Pde5a, Sp4, Lmod1, Rab27a, Pkdcc, Gpr75, Plcd1, Dek,
Entrep3, Mphosph6, Fto, Habp4, Nr3c2, Hnrnpr, Vstm4, Zfp354c, Cdc42bpa, Gal3st3, Nacad, Sp1, Bend3, ZNF449, Myl6, Nemp1, Otogl, Nap1l1, Fbxw10, Npr2, Efs, Anks1, Chd6, Amt, Mmp17,
Rusc2, Bex4, Tspyl4, Neu2, Abhd8, Nhsl2, Cpne6, Jam3, Tmx4, Apba1, Serpinb11, Unc119, Prdm10, Ppp1r12a, Ccnd2, Ccdc88a, Cchcr1, Adh7, Alg6, Twsg1, Plxna4, Igf2bp3, Tnrc18, Lsmem1, Dstn,
Myh11, Tspan9, Septin6, Tinagl1, Zcchc3, Hoxb5, Rbm24, Rbfox2, Ank2, Tnfrsf19, Senp7, Pank4, Prrt1, Zfp821, Hspa1a, Smarcd3, Parm1, Lrrc75b, Scn2a, Aktip, Pdlim3, Drc2, Srpk3, Unc5d, Stum,
Sqle, Jph4, Stxbp4, Slc22a2, Nnt, Rbbp7, Sox12, Abi3bp, Epm2a, Pcif1, Klhl11, Josd2, Dlg3, Ikzf4, Sel1l3, ZNF23, Phlda1, Svil, Pja2, Kcnc4, Dus3l, Inmt, Hsf1, Nacc2, Ppp1r36,
Stmn4, Metrn, Fmo2, Dzank1, Cyp19a1, Tmem63a, Heyl, Brip1, Haus8, Slc24a3, Cpz, Appl1, Tpm1, Satb1, Cacna1c, Inpp5f, Abtb3, Tspyl5, Ptprz1, Ncoa3, Flt3l, Fbxl22, Nkd1, Lrrc17, Ypel2,
Mvb12b, Phkb, Dync2li1, Psd, Il11ra1, Tlcd5, Vezf1, Efnb2, Kctd10, Arhgap36, Lrrc4b, Hoxa3, Prkar1a, Prkg2, Tbx2, Luc7l3, Ttl, Adgrb1, Abcg4, Tshz1, Gpr21, Atp2b4, Stc2, Bmpr1b, Napepld,
Tmem170, Lcn8, Ric3, Rgs11, Dst, Ttc12, Flrt1, Twist2, Zfp212, Prpsap1, Wfdc2, Dixdc1, Astn2, Jund, Fgf14, Usp42, Bcam, Tmprss9, Osbpl10, Hdgfl3, Atg16l2, Fbln7, Erln, Foxn3, Gstt1,
Htatsf1, Lzts3, Itgb3, Ttc21b, Fam135a, Thrb, Anxa11, Tle2, Eva1c, Calm3, Sema6c, Dtna, Zfp827, Dnajc17, Hectd4, Dcp1a, Gprasp1, Sh3rf2, Hmgn1, Ankrd46, ZNF782, Egr1, Lmntd1, Hdac4, Tpst1,
Fgl2, Thra, Rif1, Ankrd44, Cacnb2, Zfp516, Gask1a, Prim1, Vps8, Lax1, Tnik, Klf11, Tlk2, Gucy1b1, Dgkb, Kbtbd7, Slc9a2, Unc45a, Specc1l, Gpld1, Klc1, Tspo2, Rdm1, Capn11, Hpse2,
Tmem191, Tmem17, Dennd3, Fxyd7, Mettl1, Klhl38, Rccd1, Pgghg, Cds2, Ddr2, Prrc2b, Ccdc107, Xpr1, Adcy5, Hcfc1r1, Rhobtb1, Lypd2, Qsox2, Gdpd5, Sorl1, Cacna2d1, Tdrd3, Cobl, Irak2, Pls3,
Angpt2, Dpysl5, Dtx3, Vps37b, Spsb1, Jmy, Chst10, Septin9, Guca1b, Cux2, Mbd5, Enpp3, Mmp9, Tom1l2, Kcnq4, Sgip1, Shank1, Mdga2, Pawr, St3gal5, Kcnip1, Slmap, Nqo1, Mybpc2, Tyro3,
Map1b, Wdr6, Ebf4, Zscan20, Phc3, Macf1, Ctnnal1, Cdh6, Cdon, Zfp287, Fosb, Arhgef7, Usp54, Taf7, Tnfrsf11a, Lims2, Msl2, Meis1, Sall2, Csdc2, Wsb1, Mtss2, Amer1, Clock, Klhl13,
Nsmf, Ltbp4, Mamstr, Trim36, Avpr1a, Nyap1, Ros1, Akap6, Atp2a3, Nap1l3, Hid1, Asph, Sp2, Tmpo, Spice1, Tbc1d30, Pgpep1l, Akap11, Zscan21, Foxj3, Arhgap20, Fbxo40, Hoxa10, Czib, Zfp365,
Fbxl13, Mia, Pdgfra, Cnot10, Oxr1, Ccdc14, Map2k6, Ptch2, Ppp1r26, Hey2, Nek9, Ctxn1, Sgca, Rasl12, Fuz, Meis2, Tet1, Ctnna3, Map1a, Ankrd35, Foxo6, Tes, Map4, Ppp1r3f, Pard3b,
Prkag2, Rab4a, Thsd4, Ddx5, Sspn, Lgi1, SPATA31F1, Asb2, Plcb4, Fbxo41, Zfp14, Mmp16, Ift43, Ssrp1, Btg2, Slc8a3, Usp20, Ift56, Rock1, Ankrd45, Zfp316, Xirp1, Tctn2, Ccn1, Rfng,
Rbbp9, Cited4, Ogn, Snx18, Evc2, Plekhn1, Amotl2, Ezh1, Rpp40, Acta2, Calcrl, Mylk, Dpysl3, Galnt16, Tox2, Fam81a, Runx1t1, Zfp652, Nr2f2, Pak6, Oxct1, Pias1, Zyx, Pard3, Wfdc1,
Atp8b1, Map4k2, Mboat2, Evc, A4galt, Kcnq3, Creb5, Snrnp200, Camk2n1, Syngap1, Ttc22, U2surp, Tmtc1, Nr2e3, Adam33, Stx1a, Crtc3, Fryl, Ano2, Ect2l, Gid4, Tarbp1, Ccl27a, Entpd2, Sv2a,
Slc16a11, Pja1, Fzd5, Sox5, Srgap3, Xpnpep2, Bbs9, Tek, Amotl1, Unc13b, Txnrd3, Gabbr1, Vamp2, Wdr35, Ing5, Susd2, Sun2, Tnnt1, Tcf23, Fos, Kcnh2, Kif27, Spock2, Camk2b, Cdh4,
Ilk, Smim14, Tbxa2r, Nat14, Gabre, Zbtb4, Med24, Ccdc8, Aifm3, Ids, Flna, Cdh16, Pou6f1, Peli2, Msrb3, Ngb, Lrrc24, Pid1, Smtn, Tmtc2, P4htm, Nipal4, Pi15, St6gal1, Adamtsl4,
Arhgef2, Rasl11b, Tmem231, Lpp, Mef2c, Olfml1, Art4, Zfp385b, Dmd, Fhip1a, Smc3, Plcl1, Fhod3, Pygo1, Rcan2, Slc4a3, Btc, Gdf1, Dapk2, Lrrcc1, Bpifb1, Ssbp2, Prkag3, Rab3a, Bcl7a,
Fzd2, Tg, Ccdc60, Tasor, Lrrc75a, Cytl1, Slc6a9, Tcaf1, Smim1, Bambi, Col6a6, Slc4a7, Numa1, Dnajc10, Ywhaq, Ncam1, Prdm11, Wnt2b, Dctn1, Vstm2b, Egr3, Rps27a, Dhx30, Lca5l, Ktn1,
Cand2, Crocc, Itga8, Shisa4, Fam184b, Epha1, Kazald1, Mr1, Atxn1, Shisa3, Zmym3, Wdfy1, Nxn, Asrgl1, Ndn, Cavin1, Ctdspl, Bbs4, Srrm4, Zswim9, Slc16a7, Pax1, Large1, Sntg2, Ppp1r14a,
Epha4, Nicn1, Aptx, Bace2, Ankrd13d, Tmem252, Pcid2, Ttc28, Cxxc4, Abcc1, Plb1, ZNF438, Fat4, Kdm8, Mapk8ip1, Styk1, Rnf32, Rab36, Pitpnm3, Magee1, Gigyf1, St8sia2, Cacna2d3, Ahdc1, Trdmt1,
Bmf, Armcx1, Dnajc27, Errfi1, Peli3, Nr4a1, Kcnma1, Zfp574, Cep41, Xkr4, Gmnc, Phf1, ZNF707, Tcea3, Adam11, Zc4h2, Nkx6-1, Smarca2, Fam131b, Cap2, Notch2, Ralgapa1, Npas2, Popdc3, Dcp1b,
Plcb1, Vit, Cped1, Csrnp1, KIAA0586, Espn, Aass, Cacnb1, Boc, Dock11, Cstpp1, Rbpms2, Mnmip1, Ppp1cb, Cacna1d, Siral2, Gucy1a1, Gpsm1, Srrm1, Dusp8, Tead3, Clec3b, Grm3, Fry, Acta1,
Nexn, Tnxb, Mb21d2, Pik3c2b, Spty2d1, Wnt5a, Smim5, Ddx17, Lrrc38, Rhoj, Cops3, Lancl3, Cbx5, Slc6a18, Ncald, Mroh5, Rasl11a, Rarres2, Aff3, Tceal3, Gnao1, Foxd2, ZNF660, Enah, Dhcr24,
Rragb, Dnai4, Fam131a, Gdf10, Plekha5, Rtn2, Popdc1, Pnma8b, Sms, Tacc2, Gpc3, Mical3, Pnisr, Folh1, Phc1, Spem1, Oxsr1, Gemin8, Fblim1, Nalcn, Penk, Carns1, Klhdc8b, Ccl24, Coch,
Tbc1d9, Chtop, Ttc3, Slc38a11, Cdkn1b, Snx24, Zfp112, Ehbp1l1, Cstf3, Asb5, Prpf40b, Cttnbp2, Gzmm, Hsp90aa1, Ccni, Rab11fip3, Lbx1, Macroh2a2, Ppp3cb, Trim56, Ppp1r14c, Idi1, Stk26, Hdac11, Krabd3,
Ankmy2, Ppp1r12c, Adamts10, Ptbp2, Fzd7, Ephb6, Tsr2, Pomgnt2, Trim7, Opcml, Synm, Prkab2, Slc25a25, Fgf11, Noxo1, Klhdc1, Sh3bgr, Limch1, Plcd3, Kank1, Adgrl2, Bpifa1, Rimklb, Ccdc88c, Ptprs,
Nherf4, Traf5, Greb1l, Plac9, Wfikkn1, Pcdh7, Dusp10, Zfta, Crispld2, Phactr2, Arsk, Hnrnph1, Nlgn3, Serp2, Kcng4, Pnck, Slc8a1, Kcnab1, Sntb1, Hmg20a, Ccdc181, KIAA1755, Skil, Gprasp2, Scube3,
Eml2, Armh4, Cplane1, Foxj2, Alms1, Kidins220, Amigo1, Tmem35a, Arhgef25, Map3k20, Rdx, Xk, Omd, Wasf3, Axl, Wipf2, Abcc9, Fbln1, Tmem38a, Taf1a, Bmpr1a, Olfml2a, Tsc22d1, Prps2, Gab1,
Eml1, Mtap, Klk11, Top2b, Mpped2, Vasn, Stag2, Cd46, Npr1, Fyco1, Mecp2, Casz1, Psip1, ZNF251, Rnd2, Osbpl3, Bdkrb2, Zc3h12b, Sema3b, Garem1, Ppm1e, Pcp4l1, Gcat, Entpd1, Gas2l2,
Tmem47, Bmp3, Nhlrc1, Iqcb1, Srf, Prdm16, Ptp4a3, Sft2d2, Phf21a, Adamts15, Ecm2, Afap1, Pcyox1l, Pkp4, Ccser2, Mllt6, Tgfbi, Wrap73, Ccdc187, Lama4, Dlgap1, Dnase1, Chd3, Vwc2, Fads1,
Ccdc136, Aknad1, Wwp2, Pcnt, Rab17, Dlg1, Ppp1r9a, Mtss1, Smad6, Lonrf2, Wscd1, Phex, Add1, Tpm2, Gga2, Pigv, Lrrfip1, Srebf2, Irf2bpl, Fndc4, Zfp512, Myh10, Ccnt1, Spats2l, Haghl,
Matr3, Ppef1, Klk8, Tspan2, Mpzl1, Grb14, Sema3f, Btbd7, Emp2, Zfp329, Slc2a13, Zfp775, Sema5b, Wfikkn2, Pygm, Klf7, Zer1, Cabin1, Gnaz, Tmem82, Bmal1, Mcam, Dact1, Mpdz, Mrgprf,
Klk10, Rab11fip2, Oat, Dgkz, Wscd2, Prrg3, Mettl24, Bdh1, Ttc7b, Slc25a29, Prkacb, ZNF205, Hr, Irs2, Coro1c, Tln1, Ntn1, Hspb6, Dspp, Eif4b, Rnf123, Rftn2, Reep2, Plekhg3, Trp53bp1,
Muc5b, Phldb1, Ptpdc1, Unk, Phactr1, Kcnip4, Phkg1, Sfmbt2, Mdga1, Trio, Arhgef9, Adra2a, Mylk4, Rgs5, Map3k7cl, Slc38a1, Tomm34, Gabra3, Degs2, Epc1, Kcnv2, Drosha, Ntng2, Arpin, Dact3,
Hic2, Ano1, Vldlr, Gpr155, Slc6a7, Fgfr2, Sncaip, Des, Itga9, Slc20a2, Gng8, Best2, Lrfn3, Dcdc2b, Fan1, Cep290, Hipk3, Ttll10, Tnk2, Auts2, Dip2c, Hnrnpa3, Smoc2, Tubb4a, Dpp10,
Ggt7, Sec14l3, Atf7ip, Six5, Tnrc6a, Grik5, Fbxo10, Slc25a12, Letm2, Adra2c, Catsperg2, Zmat1, Jun, Lgr6, Vcl, Ndp, Filip1l, Lrrc45, Ky, Palm, Zranb2, Glo1, Atp6v0e2, Atf3, Otud1,
Abl1, Scgb1a1, Obsl1, Pdzd7, Agap1, Aldh3a1, Mgat4a, Pnma1, Adamtsl1, Kdm6b, Angpt4, Foxp2, Megf8, Ccdc9b, Kank2, Ppp1r1b, Adnp2, Dynll1, Cab39, Capn13, Wnk2, Cep70, Tub, Lrch2, Rbpms,
Muc4, Niban1, Polm, Dnajb5, Gpd1l, Mbtps1, AW554918, Sohlh1, Tspan11, Raver2, Zfp704, Lratd1, Son, Paqr6, Bbs2, Msmo1, Jph2, Setbp1, Meaf6, Jag1, Stbd1, Kit, Apbb1, Crhr2, Cntn6,
Ptpru, Arhgef17, Ntrk3, Whrn, Itpr1, Hmgcs2, Nrip2, Inka2, Thap3, Sfxn4, Hnrnph3, Lnpep, Lsamp, Snx32, Rbbp4, Ckap5, Fgf13, Prkg1, Adgrl1, Thada, Pgm5, Ankrd24, Ptch1, Lamc3, Cntln,
Pygb, Mamld1, Tafa5, Gria1, Maml2, Plxnb1, Gipc3, Ints6l, Camsap1, Ptprd, Arl4d, Nynrin, Cdh3, Cers1, Epha3, Slc24a4, Grip2, Sipa1l3, Ift140, Col4a6, Tgfb1i1, Hcfc1, Dzip1, Rgmb, Tent5c,
Anapc5, Alox12, Samtor, Pbxip1, Gli2, Fbxl7, Sema3c, Pbx1, Mical1, Daam2, Lepr, Rgs7bp, Popdc2, Mafa, Prdm6, Chst3, Kcnj8, Cep63, Khdrbs3, B3galnt2, Plaat1, Msx1, Rrm2b, Pdlim7, Fam234b,
Fancc, Clstn1, Ckb, Septin5, Neu3, Shroom3, Nfil3, Celsr1, Adra1d, Spata7, Emc1, Rasgrp2, Ahi1, Nutf2, Actg2, Speg, Fermt2, Tmem25, Ift80, Rgs6, Antxr1, Poglut3, Myef2, Dennd6b, Pogz,
Sost, Asb1, B3galt1, Cyb5r2, Dnal4, Upb1, Paf1, Pgr, Kcnmb1, Casd1, Reep1, Hoxc10, Zeb1, Srbd1, KIAA0040, Gpr27, Zbtb10, Syde2, Fam47e, Inafm2, Opn1mw, Pdzd2, Lrrn1, Pggt1b, Podxl2,
Cpe, Atp2a2, Proser2, Gli1, Zcchc14, Dpep1, Kalrn, Bptf, Kcnb1, Bicral, Cald1, Rrad, Nenf, Pcolce2, Ptpn21, Zfr2, Plekha6, Ints1, Ltk, Creb1, Pcp4, Adcy1, Ca11, Sparcl1, Atp1b2,
Arvcf, Ccdc42, Casq1, Wif1, Nkain4, Lin7b, Vipr2, Fbf1, Smarcal1, Mib2, Bik, Mgat5b, Egflam, Inpp4a, Camk2g, Filip1, Gpsm2, Cdkl5, Stpg1, Klhl23, Laptm4b, Parva, Pdgfd, Sh3pxd2a, Dhrs3,
Naa80, Tmem8b, Dynlrb2, Myoc, Syne1, Paqr8, Kifc2, Izumo4, Lmtk3, Nt5c3b, Mturn, Emc8, Pdlim4, Nav2, Pdzrn4, Cacna1g
